Set: Ascorbic Acid-2000 mg/kg in Water-Rat-Kidney-5d
Species: Rattus norvegicus
Database: Enrichr library DrugMatrix
Set type: genes differentially expressed in rat or human cells and tissues after a compound
Resource: https://ntp.niehs.nih.gov/drugmatrix/

Up-regulated or higher (339):
Abhd17c, Acadm, Acads, Acox1, Acsm2, Acta2, Acy1, Adam15, Adamtsl4, Auh, Agrn, Ahcy, Akr1a1, Akt2, Alb, Aldh3a2, Anapc2, Ankrd10, Anp32e, Anpep, Anxa5, Ap2m1, Aspg, Atp1b1, Atp5mc1,
Atp5mc2, Atp6ap2, Atp6v0e2, Bckdhb, Bex3, Bkgd, Bri3, Bsg, Btbd2, C13h1orf116, C17h6orf62-ps1, Calm2, Calm3, Canx, Casr, Cbs, Ccdc47, Ccn2, Cdc42, Cdc50a, Cdh1, Cep120, Cfl1, Chd1l, Ciao2a,
Cisd3, Clcnka, Cltc, Cmpk1, Cmtr1, Cndp1, Coa5, Col6a3, Copa, Copb2, Coprs, Cops4, Copz1, Cox5a, Cpeb4, Crat, Cryab, Ctbp1, Ctdsp1, Ctla2a, Ctsl, Cx3cl1, Cxcl12, Cxhxorf38, Cyb5a,
Cycs, Cyp2e1, Cyp4f6, Dab2ip, Dapk1, Dcn, Degs1, Dek, Dhtkd1, Dio1, Dpp4, Dpp7, Dsp, Dus1l, Dusp2, Dusp3, Eci3, Eif2s1, Eif4g2, Eif5, Eln, Emc10, Enpep, Epcam, Ephx1,
Ephx2, Espn, Etnk1, Ezr, Fabp1, Fahd1, Fam91a1, Fat1, Fbln5, Fbp1, Fbxw11, Fbxw5, Fhl1, Fkbp5, Flna, Fmo1, Fth1, Furin, Fxyd2, G6pc1, Galnt11, Gamt, Gatm, Gc, Gclc,
Gclm, Ggh, Glod5, Glul, Gnb1, Gpx3, Gstp1, Gstt3, H1f0, Haao, Hacl1, Hadhb, Hipk1, Hmgn1, Hnmt, Hnrnpm, Hp1bp3, Hsd11b2, Hspbap1, Iah1, Ifngr1, Igfbp5, Igsf11, Ints14, Itm2c,
Kat2b, Kcna2, Khk, Kiaa1191, Klc4, Pnp, Lamp1, Lamtor1, Lcp1, Ldha, Ldhal1, Lgals3bp, LOC302085, Lrp2, Lrpap1, Man2c1, Map2k1, Map4k3, Me1, Mesd, Mfn2, Mgat1, Mgat4b, Mgst1, Micos10,
Mif, Mllt6, Mpc1, Mrfap1, Mrpl16, Mtarc2, Mtmr2, Mtmr6, Mycbp2, Myh9, Napa, Ndufaf8, Nedd4, Nedd4l, Niban2, Nisch, Nit1, Nit2, Nlrp6, Nnt, Npm1, Nr1h2, Nrep, Odc1, Pbld1,
Pcca, Pccb, Pck1, Pdcd7, Pdk2, Pdp2, Pgam1, Pgap6, Pgk1, Pgrmc1, Pi4ka, Plcg1, Plekhb2, Pmp22, Pnpla2, Pola2, Ppfibp1, Ppp1cb, Ppp1cc, Ppp1r1b, Ppp2ca, Prdx1, Prkd3, Prph, Prps1,
Psmb3, Psmb7, Psmd2, Ptgds, PTHR1, Ptprj, Pttg1ip, Rab11fip5, Rab29, Rac1, Rack1, Rap1gap, Rapgef5, Rbm10, Rbm8a, Rbpms2, RGD1564906, RGD1565889, Rhcg, Rmnd5a, Rnpep, Rnps1, Rpl10, Rpl12, Rps15,
Rps17, Rraga, RT1-Da, Rtl8a, S100a1, Samm50, Sdcbp, Sec31a, Selenbp1, Selenop, Sema6d, Sephs2, Serp1, Serping1, Shisa5, Slc12a7, Slc16a1, Slc19a1, Slc22a1, Slc22a2, Slc25a3, Slc25a4, Slc27a2, Slc37a4, Slc38a2,
Slc38a3, Slc3a1, Slc4a4, Slc6a18, Slc7a7, Slco1a1, Smpd1, Snw1, Snx3, Sod1, Sod2, Spag9, Sparc, Spp1, Sptbn1, Srsf11, Srsf5, Stard7, Stmn1, Sult1a1, Sult1c2a, Sumo3, Sypl1, Taldo1, Tcp1,
Terf2ip, Tff3, Tgm2, Thnsl2, Tle5, Tln1, Tmed2, Tmem134, Tmem14c, Tmem223, Tmem39b, Tnfsf12, Tns1, Tollip, Tpcn1, Trim35, Tsku, Tspan3, Tst, Ttn, Tuba1b, Ube2b, Ube2e2, Ucp2, UGT1A6,
Umod, Unc50, Upb1, Uqcrc2, Use1, Uso1, Vdac2, Vim, Wbp1l, Wbp2, Wdr13, Xpo7, Ybx3, Zeb1

Down-regulated or lower (261):
Kmo, Rbp1, Mrpl42, Mdh2, Arl6ip5, Psat1, Ripk4, Fn3k, Dusp5, Hao2, Lamp2, Akr1b1, Ren, Ifrd1, Jun, Slc22a12, Tubb4b, Cebpd, Pfdn1, Rps20, LOC690109, Depp1, Scnm1, Rps8, Csrp1,
Anxa1, Echdc2, Tceal8, Bach1, Ilk, Akt1, Ncbp1, Glyatl2, Sub1, Mrps7, Snx14, Tmem11, Klf6, Rpl23, Lyplal1, Guk1, Pabir1, Rpl32, Cltrn, Akr7a3, Hspe1, Mrps35, Rhoc, Uap1l1, Churc1,
Adamts1, Gchfr, Atp5po, Rbbp7, Tmlhe, Ankrd13c, Ndufb7, Atp5mc3, Ndel1, Nme2, Slc25a25, Atp5f1a, Nptn, Ptgr2, S100a16, Acaa2, Laptm4b, Mrps30, Rpl6, Adora3, Rab5if, Park7, Trappc5, Retsat, Mrpl11,
Clta, Vegfa, Tacr1, Rpp14, Psma6, Pecr, Slc7a9, Ctsh, Vmp1, Cxxc5, Gal, Hand1, Cisd1, Wdfy1, Zfx, Gsta2, Osgin1, Timm10, Ccl2, Comt, Decr1, Atp5f1c, Popdc2, Palm2akap2, Rpl35a,
Papola, Rab5a, Mrpl18, Immt, Hnrnpa1, Cd63, Hspa8, Nherf1, Lhpp, Rpl39, B3galnt1, Kank1, Ier2, Eef2, Cryz, Csde1, Tbca, Calml4, Klk1b3, Tagln2, Uqcrh, Mrpl45, Naxe, Idi1, Klf4,
Bdh2, Smim14, Hspa5, Ndufs2, Dnpep, Gpbp1, Defb1, Vps51, Atp2b1, Pgcka1, Sik1, Yipf1, Cul3, Ndufb5, Dusp7, RGD1563521, Ubl3, Sertad2, Shmt2, Ndufb8, Ndufb11, Clp1, Hpgd, Btf3, Rab11b,
Mrpl27, RGD1561181, Ubxn6, Cic, Notch2, Apoo, L3hypdh, Uba2, Camk2n1, Rdh10, Ndufa3, Ptcd3, Manf, Uqcc2, Rps11, Sert1, Acyp1, Inmt, Amfr, Gadd45a, Nlgn2, Chmp5, Tjap1, Tgoln2, Bud31,
Zfp36l1, Tpt1, Btg2, Cox19, Macroh2a1, Rnaset2, Zfp36, Hibadh, Chordc1, Txn1, Mrpl41, Ran, F3, Ibsp, Folr1, Arpin, Idh3g, Baat, Fuca1, Nfe2l2, S100a4, Tsc22d4, Tmem252, Ak4, RGD1565157,
Spp2, Ogfrl1, Timm8a1, Son, Agtrap, Ndufs6, Tmem183a, G0s2, Tsen34, Tmem147, Atp6v0b, Ca2, Txnip, Banf1, Id2, Pfdn5, Plpp3, Grhpr, Psmd6, Acadl, Eif2b4, Dynll2, Hmga2, Atp5mf, Smagp,
Selenoh, Sc5d, Atf3, Eef1b2, Cox14, Pacc1, Apcs, Mrps5, Lactb2, Eps8, Il33, Chst10, Hadh, Secisbp2l, Rps19, Hsbp1, Tagln, Rnf128, Sat2, Trappc2, Lmcd1, Atp6v1f, Smad5, Aqp7, Zfand6,
Mrps12, Pah, Ndufa5, Chpt1, Gadd45gip1, Eif3h, Hdip1, Selenow, Pnrc1, Gabarap, Fos
